Organism: Mus musculus
Source: Enrichr library RummaGEO DrugPerturbations 2025
Set type: genes differentially expressed after treatment with a drug or compound
Resource: https://rummageo.com/

Up-regulated or higher (7):
- Msh5 (mutS homolog 5)
- Cacng6 (calcium channel, voltage-dependent, gamma subunit 6)
- Baiap2l1 (BAI1-associated protein 2-like 1)
- Ifi44l (interferon-induced protein 44 like)
- Glo1 (glyoxalase 1)
- Dnah8 (dynein, axonemal, heavy chain 8)
- Wbp11 (WW domain binding protein 11)

Down-regulated or lower (5):
- Abhd14a (abhydrolase domain containing 14A)
- Fam234b (family with sequence similarity 234, member B)
- Mrpl3 (mitochondrial ribosomal protein L3)
- Rps18 (ribosomal protein S18)
- Tmem254 (transmembrane protein 254)

Set: GSE200189,GSE200255 6 V 3 COCAINE MOUSE
Study: GSE200189, GSE200255
